# Huntington's disease DOID-12858 human GSE3248 sample 724

Organism: Homo sapiens
Source: Enrichr library Disease Perturbations from GEO
Set type: genes differentially expressed in disease samples or models against controls
Resource: http://www.ncbi.nlm.nih.gov/geo/

Up-regulated or higher (288):
1110001J03RIK 2900097C17RIK ACAA2 ACHE ACTB ACTG1 ADD1 AKR1A1 ALDOA ALG2 ANAPC5 APOD APOE AQP4 ARF1 ATP1A2 ATP5F1A ATP5F1C ATP5MK ATP6V0C ATP6V1A ATP6V1B2 ATP6V1D ATP6V1G1 ATXN10
AZIN1 B2M BASP1 BPNT2 BROX BSG CALB2 CALM1 CASP3 CBX4 CCNG2 CD164 CD63 CELF4 CHCHD10 CHD4 CIRBP CLIC4 CLK1 CLPTM1 CLU CNBP CNN3 COPA COX5B
CREBBP CRIPT CST3 CTNNB1 CTNND2 CTSD CTSS DCN DDX39B DDX3Y DDX6 DENND2B DSTN DYNLT1A EEF1A1 EEF1A2 EHMT2 EID1 EIF1 EIF2S3Y EIF3C EIF4A2 ENO1B ENPP2 ERH
EWSR1 FABP7 FAH FLOT1 GABARAPL1 GAP43 GAPDH GDI1 GLO1 GLRX3 GM10260 GM11353 GM19558 GM20341 GM5453 GM6570 GNAI2 GNAI3 GNAS GNB2 GNG3 GSK3A H3-3A H3-3B HBB-B1
HBB-B2 HDGF HIF1A HK1 HNRNPH1 HPRT1 HSBP1 HSD17B11 HSP90AA1 HSP90AB1 HSPD1 IDH3G IFT88 IGF2 IGFBP2 ITM2C JKAMP JUND KCNA1 KCNK2 KDELR1 KL LAPTM4A LY6E LY6H
MACF1 MAGED1 MARCKS MBP MDH2 MEG3 MFGE8 MLF2 MOBP MYCBP2 MYL12B MYT1 NCAM1 NDFIP1 NDN NDRG4 NDUFB11 NDUFB5 NDUFC1 NDUFS2 NDUFV2 NNAT NPC1 NR2F1 NSF
NT5DC2 NUDT3 PABPC1 PABPN1 PCBP1 PCSK1N PCYOX1 PEG3 PFN2 PGK1 PGRMC1 PHYH PKD2 PKIA PLAT PLD3 PLEKHA5 PLEKHB2 PLP1 POLR2M POMP PPIA PRDX1 PREPL PRKAR1A
PRKCE PRMT1 PRNP PSAP PSAT1 PSMA3 PSMA6 PTGDS RAC1 RACK1 RAD21 RASA4 RASGRF1 RBP1 RBX1 REV3L RHOB RNASEK RNASET2A RNF141 ROGDI RPL10A RPL13 RPL19 RPL21
RPL22L1 RPL23A RPL27A RPL3 RPL34 RPL36 RPL37 RPL37A RPL41 RPL5 RPL6 RPL7 RPL7A RPL8 RPLP0 RPLP1 RPS10 RPS11 RPS15A RPS16-PS2 RPS2 RPS23 RPS24 RPS26 RPS27RT
RPS28 RPS3 RPS3A1 RPS6 RTN3 RUFY3 SAR1A SCG5 SCX SELENOT SEZ6 SF3A2 SKP1 SLC22A17 SLC4A3 SLC7A5 SNCB SPOCK1 SPTBN1 SQSTM1 SREBF1 SRSF11 SRSF6 STMN4 SUMO1
TCEAL9 THRA TIMM13 TIMP3 TMEM50B TMSB10 TMSB4X TRA2B TRO TTC3 TTR TUBA1A TUBA1B TUBA1C TUBB TUBB2A U2AF1 UBA2 UBA5 UBB UBC UCHL1 UNCX UQCRC2 UQCRH
USP48 VPS26A WBP1 WBP2 WDR5 WSB1 XLR3B XPR1 YBX1 YWHAG ZFR ZKSCAN1 ZWINT

Down-regulated or lower (312):
SKI LDHA INPP4A KIT CTDSP2 MAPRE2 ERDR1 SCN1A AI506816 ITIH3 ZNHIT1 DNAJA1 HOPX KCND2 CDK16 GSR NDUFV1 PFKL ABHD16A SEPTIN5 GABRA6 HR PLPPR2 APBB1 FAM107B
NAPA PAQR7 DBNDD2 BC017643 STMN2 GM3724 PAGR1A SARAF LRP1 ARL6IP1 YWHAZ ERGIC1 HNRNPM MAPK12 ARGLU1 NKIRAS1 PLK3 KCTD12 CHD7 CAR8 ITGB1BP1 ECE1 SNAP25 YWHAH CCNDBP1
NAB2 PKP4 CFL1 ZMYND11 WSB2 ZBTB46 RETREG2 SPARC ADAM11 ZMAT3 SYT2 AHCYL1 RMDN3 PLEKHO1 CYSTM1 CTBP1 PRKCG MPP3 FOXO3 PVALB BC094435 UBL3 STMN1 ITPR1 THY1
PFKM DVL1 ZDHHC14 MSL1 CACNG2 PPP1R17 XBP1 CKB PRR13 TAGLN3 FASN MYBPC3 RXRB SPOCK2 DNAAF10 ZMIZ2 RAB24 CALB1 ITM2B ZRANB2 SLC32A1 ETV1 BTG1 FTH1 GM16699
EIF3G DDX3X LPGAT1 GNB1 MT2A SCG3 FKBP8 HAGH GABRD D17WSU92E PRKCB CYC1 ABCG1 EEF1AKMT1 NEUROD1 PACSIN1 GNAO1 HTRA2 KLC2 IGSF8 PCP4 PTMS SVIL TLE5 ERP29
NFIC DNM1 DBI NOMO1 PKM MTPN TSPAN9 LIN7C FKBP1A SLC1A6 LOC674800 SMARCA2 DUSP1 TSPAN7 FKBP4 CHCHD3 CAMK2B GM19286 LHX1 UBE2E1 SCOC MT3 NPY ACOT7 PTPRM
STMN3 NTSR2 MIR686 GHITM S100B ZIC1 SPTAN1 ACYP1 DYNLL2 PPP3CA TUBA4A TIMM23 CRTAM CSTB GPR37L1 INPP5A SLC20A1 ZRANB1 CDK2AP1 COG6 APLP2 EN2 MBNL1 CCK RFLNB
CSF1R-PS RNF145 SYT1 1190002N15RIK PCSK6 OCIAD1 BCAR1 SCN1B SNX3 THUMPD1 KITLG STOM PPP1R18 HINT1 PCLO PRL STXBP1 NPTN RGS8 CACNA1G NEFL MTSS2 CBX6 MYEF2 PITPNM1
QDPR ANK1 SCHIP1 CPLX2 TOMM7 CXXC5 DDX5 HTRA1 JTB KCNMA1 PCP2 LSM4 IL16 KIF3C TEX261 XIST COPS9 SPTBN2 ITFG1 SCD5 EIF2S3X KDM6A MEF2D MAPK8IP1 CERK
RFNG RTN4 NPTX1 SNAP91 TRAK1 MAPRE3 ARF5 GNAI1 GM15772 ALDOC NREP GM9292 SEMA7A TRADD EFNA3 CD81 TFF1 TLCD4 QRICH1 PARK7 EDF1 GDF10 SNRK FAM21 ENO2
PENK LGI4 H1-0 FKBP2 SEPTIN4 PISD SH3BP1 RNF19B PTPRR ATL2 NDUFA7 NDRG2 GPM6B ACO2 EGLN2 ID2 CBLN1 ATP6V0E2 ATP2B2 HPCAL1 INPP5J FGF1 FBXO45 TMEM119 ELOVL5
PSD FNBP1 SEPTIN7 GSTM1 CA4 HOMER3 GM10845 NDUFA13 TIAM1 VSNL1 PPP1CC PATJ ATP2A2 YPEL3 ARHGAP21 ATP2A3 GRID2 TSPYL4 GM1673 JPH3 GABBR1 GH GRB7 PRKCD NSG1
ST8SIA5 MT1 DAO TUBB4A PPP1CB STRN3 CALM2 GM11847 CORO2B PTPN22 UBP1 GAD1

Study: GSE3248
